ZNF180
Homo sapiens, CM4AI KOLF21J CRISPRi Gene Perturbation Atlas, Harmonizome

Up-regulated genes (189):
AANAT, ABCD2, ACTL10, ADAD2, ADAM20, ADRB3, ALAS2, AMHR2, ANK2, ARMCX5-GPRASP2, ART1, BCO1, BLNK, C11orf97, C1orf232, C1QTNF8, C2CD4B, C9orf50, CD22, CD28, CDHR3, CDK5R2, CEACAM5, CEP295NL, CFAP184,
CFLAR, CHRFAM7A, CHRNA6, CLDN16, CLN6, CNN1, CNTNAP2, CTDNEP1, CTSF, CYP2A6, CYRIA, DAO, DKK1, DMRTB1, DMRTC1, DNAAF1, DRC5, DTHD1, DYTN, EDN1, EPPIN, EXOC3L1, FATE1, FBXO30, FBXW7,
FER, FGFBP1, G6PC1, GABRG2, GAD1, GATA2, GBP4, GDF7, GJD2, GPATCH4, GPR12, GPR35, GPR4, GREB1L, GRXCR2, H2BW2, HSF4, IFT27, IL5, IRAG2, IRF8, ISOC1, ITIH2, ITPKA, KCNA1,
KCNE4, KLF1, KLHL33, LCN12, LHX5, LIMK1, LOC124903372, LPO, LRCH2, LRRC46, LVRN, MAB21L1, MACROD2, MAGEB17, MAJIN, MAP3K19, MBTPS1, MCAM, MMP10, MOBP, MSANTD5, MSX2, MYH6, MYL4, MYMK,
MZB1, NEUROG3, NIPSNAP3B, NKX6-3, NMRAL1, NPRL2, NT5C1A, OR4D9, OR56A5, OR6B3, PCDHGA3, PGA3, PGLYRP2, PHLDB2, PHOSPHO1, PHYHIPL, PIK3CB, PIP4K2C, PIP5K1B, PLA2G2C, PLCD4, PLGLB2, PLK5, PMP2, POU3F2,
PRICKLE4, PRSS37, RAB44, RAB5C, RASAL2, RASD2, RASGRF1, RBM19, RBM20, RFPL2, RGPD6, RNF113B, RPUSD4, RSBN1L, RTN4RL2, RTP5, SAA4, SCN10A, SCN2B, SERPINA1, SERPINB5, SLC15A5, SLC22A10, SLC33A2, SLC45A2,
SMIM5, SNORC, SOHLH1, SORBS2, SOX14, SP5, SPARCL1, SPATS2, SPMAP1, SPMIP7, SPTAN1, TAS2R13, TAS2R19, TBX10, TBX18, TCHH, TKTL2, TMEM184A, TMEM275, TMEM52B, TMOD4, TMPRSS11F, TNFRSF9, TPM2, TPSD1,
TRIM42, TRIM74, TSC2, TSGA10, TSSK1B, TUBB1, UNC45B, USP17L2, VEZF1, WFDC6, WFDC8, WNT16, ZDHHC2, ZPLD1
